# Cell-essential genes in GSC-0131

Organism: Homo sapiens
Source: BioGRID ORCS
Library: GECKO (CRISPRn, knockout, Cas9)
Format: Pool, negative selection
Genes scored: 18076
Analysis: BAGEL
Hit criterion: Score.1 (Bayes Factor) > 3.0
Study: Toledo CM (2015), PMID 26673326

This data set contains 3 ambiguous gene names and 75 unknown genes that were not loaded into ORCS.

Hits (1820):
ATP6V0B PTPMT1 EIF2B4 VARS2 EIF6 AIFM1 TAF1C MRPL9 LAS1L UROD PPP1R8 GPI RRP9 LSS HMGCS1 HEATR1 CSTF3 MRPL53 XRN1 HAUS3 POLR2D PMVK CTCF GINS3 SRSF10
EEF2 IMP4 SLC25A26 CTDP1 SNRNP25 CHMP2A HCFC1 RFT1 RPS8 GPN3 PSMB4 NAA25 YARS1 KRI1 CTU2 CHEK1 GFM1 LSM11 EIF2S1 TBP TSG101 HJURP RABGGTB HSD17B10 CCNA2
ARMC7 SYS1 KPNB1 PSMG3 POLR3H AURKB CIAO1 CTU1 ATP6AP1 MCM2 MTREX NAA30 PMF1 SNRNP200 DHX15 HSPA8 LAMTOR2 BRF1 POLR2L ELOB YARS2 PDCD2 COASY RBX1 ATP5F1B
ORC6 DARS1 PMPCA HNRNPU CIAO2B NAT10 CEBPZ TKT RPS5 PRPF38B RBBP6 SART3 UTP4 LSM2 PSMA3 HAUS5 UFD1 ATP6V0C RACGAP1 TOP2A WDR1 DBR1 PKMYT1 THAP1 PSMB3
RACK1 SNAPC2 PI4KB LSM4 ARPC4 HDAC3 LETM1 AFG2A DDX1 GEMIN6 FBXW11 TAF3 THAP12 TCOF1 DMAP1 ATP6V0D1 RPL8 TAF9 NOL12 ARIH1 HSCB MAK16 PFDN2 ACTL6A TSEN2
WDR55 CCT3 GAPDH NDUFS2 FDPS PGS1 SNRPD3 FARSB WDR74 PPAN POLR3B NUP93 XAB2 PSMB1 BUD31 GET3 DGCR8 GNL2 REV3L PCNA ATP5F1D RCC1 EIF3D DCLRE1B MCM6
VARS1 SMC1A CSNK2B MRPS2 PKM ALG13 EIF3A ROMO1 PARS2 NFS1 TPI1 HARS1 NUP88 NIP7 UBA5 CAPZB MDN1 DHX36 FNTB EXOSC10 NELFB SF1 PSMA5 TRAPPC4 ERCC2
RIOK1 POLR3A POLR1E EIF1AD MCM7 TFAP2C RUVBL1 BARD1 RSL1D1 METTL16 DCTN1 KIF4A TRAPPC11 RFC5 SRP68 KCTD10 NLE1 MRPL17 ERAL1 PDE4DIP RTRAF MOB4 NSL1 CHTF8 EXOSC4
VCP ALG1 NDC80 SMU1 PSMB7 DHX9 WDHD1 TXN PSMA7 POLR3K PSMG4 PLK1 MED14 SOD1 DNAJC11 PSMB2 GABPB1 ATP2A2 LIN54 MTOR DHX8 NOC4L NSUN4 CARS2 GRPEL1
RPL14 EIF2B5 CRCP RFC4 ECD NRF1 DNAJA3 PSMD6 EIF4A3 GTF3C4 SOD2 ATP6V1A MRPL35 EIF5A NAE1 DPH3 VHL PFDN6 RNF31 HAUS7 YJU2 ELAC2 MAP3K7 COPB1 TCP1
CMPK1 DDX59 RNGTT EIF2S3 CDC20 TAMM41 TUT1 SRSF2 NMD3 TERF2 LRR1 NUCLEOLIN POLR1B MRPS12 SFSWAP RP11-173D9.3 GADD45GIP1 UBE2G2 THOC7 PARN MCMBP CENPL PDCD7 COA7 GEMIN5
EIF2B2 NARS2 SMG5 GUK1 ZEB2 RAD21 UQCRFS1 MTG2 HMBS RRM2 ABCB7 COX5A ARL2 NAPA CHMP6 KIF2C TICRR TSR1 POLD3 MIMS1 HSD17B7 ATP6V1G1 SSB FASN HMGCR
INTS8 MRPS18A PHB2 DYNC1H1 TLN1 PGD NF2 RPS20 KAT8 GLRX5 TSEN54 VPS25 MAX DDX24 BIRC6 GLRX3 CYB5B PTPN14 PRPF19 PSMD2 PES1 LSG1 SPC24 TIMM22 NFYC
LARS1 KIF18A TARS1 MYH9 EXOSC8 RPS3 TPT1 POP7 MOCS3 RSL24D1 EIF3H ALDOA CNOT3 ZPR1 TUBG1 ASH2L FARSA LONP1 EEF1A1 ELOC RPAIN COPA CDC45 PPP4C VPS28
TUBGCP4 RPS28 MCM3AP RPS9 GINS1 NDUFB10 DDX41 NAA15 STX5 AATF SREBF2 TTC27 PRIM1 PSMD14 TOMM40 SS18L2 TMEM41B TSEN34 SFPQ PFDN5 GTF2B ZZZ3 NDUFA2 COG4 POLR2E
RPS13 CWC25 ATP5ME DDX20 BUB3 PSMC3 MECR RPL30 NCAPH SPTSSA RABGGTA UXT AURKA SMC2 CPSF1 PSMA2 RPL35A TAF12 GET1 PELO NUTF2 DCTN3 SF3B4 ANAPC4 SRP54
NCAPD2 ELP3 NDUFB9 RPL32 SNRPD1 DNAAF10 MED8 CHERP C19orf25 MRPL23 USP39 ANAPC2 CDC16 EFTUD2 DHDDS UBE2C LSM7 NKAP COA6 MRPL33 RPL9 UBE2M PSMD8 CDIN1 RPS11
MED30 TOE1 PKN2 HAUS8 OXA1L RPL10 SMG7 ERCC1 VPS13D CCDC86 GRB2 IPO13 TSFM MED20 TRAF2 ACTB RPP21 CDC23 POLR2A CDC25B MRPS18B POLR1A EBNA1BP2 TTC1 TONSL
OSBP VMP1 RAB6A DCTN5 WDR33 MASTL NOP14 METTL14 MRPL13 COX4I1 NSMCE4A NAA20 DDX39B SRSF1 CDCA8 NDOR1 TP53RK RMI1 ZNHIT6 WARS1 UTP23 PSMA4 EXOSC9 TTF1 MRPS24
PPP1R15B PSMA6 ARFRP1 TIMM44 FBXO17 GTF3C1 TIMM29 ARMC5 PSMC2 EIF3B POLR1H AC008073.5 BORA RPA2 ELL GEMIN4 TIMMDC1 DIMT1 TELO2 UQCRB UBTF RAE1 KDM1A CENPE GPS1
PRMT5 MRPL27 RAD51C CPOX TIMELESS XPO1 DDX56 MED26 ARPC2 TXN2 WDR18 DIAPH3 TOMM20 DTL ADAR AIRIM NRDE2 GPN2 RPL38 TPX2 KIF23 ESS2 MRPS14 DDX42 DDX27
OIP5 WDR43 RPL28 NOP58 PCF11 TMEM258 SCD CCT6A CHCHD1 NOPCHAP1 RPS18 POLE2 NXF1 TRMT112 BCAS2 RBM17 NDE1 CTNNBL1 AFG2B NARS1 COG7 PRPF38A SCAP SNRNP27 CENPI
MARS2 MED31 MTG1 FXN PPWD1 PSMD12 E2F1 ISCA2 AARS2 SQLE USPL1 THOC1 UNC50 SRRM1 FDFT1 MRPL46 SETD2 MRPS7 CUL1 NDUFA13 RBMX EIF2B3 MMEL1 SF3B2 CRNKL1
MRPL49 GINS2 DHX33 ZNF207 YEATS2 SMC5 BANF1 COPE NADK DDX52 LARS2 SLC39A7 RPS15A ANAPC5 PRPF6 CDK9 KDM2A GTF2A2 CDIPT NBAS DAP3 TUBB DICER1 UTP25 CCNK
ANAPC13 FBL CENPM DNAJC2 POP5 NOP10 MED22 YEATS4 COQ2 CCT2 YKT6 PCID2 WDR3 UBA3 ATP6V1B2 MRPL22 BUB1B PABPC1 TNS3 AASDHPPT DDX49 PAK2 PDCD10 COPG1 SRSF3
WDR24 FBXO5 EIF1 WDR70 PTK2 HINFP GMPPB SNAPC4 DHX35 PRMT1 EXOSC1 CFAP298 MAD2L1 CAPZA1 DHX30 SPDL1 BOD1L1 DCTN4 SPRTN COPS6 NOL6 RPE RANGAP1 MRGBP GTPBP4
RTF1 COPS2 ALG2 SNRNP70 EMC1 GET4 RPP40 RPL29 GRAMD1B GTF2H3 RPS6 CCT7 KDM8 SMARCB1 YME1L1 CDC7 COG2 TUBGCP2 RPLP0 TEFM RPL11 MRPL58 MYBL2 ARGLU1 MRPL11
RPLP2 KANSL2 CHORDC1 TRIAP1 COPS4 BCS1L TUBA1B TUBGCP6 RPP38 COA3 HECTD1 PPP2R1A ALG14 RPL23 NOP16 SF3A2 MRPL34 SETD1A TECR ACACA CCNH POLR2F UTP11 RPRD2 SEL1L
NFYB NUBP2 AARS1 GPATCH1 PIK3C3 COX5B NUMA1 NCBP1 SARS1 NDUFAF3 PSMD1 IPO7 RFC2 CIRSR NOLC1 CENPA YJU2B LAMTOR5 CNOT1 MMS22L SMC6 SAE1 EMC3 TOMM22 TAF8
ZNHIT1 POTEG TM9SF3 PSMC5 RPS21 CDAN1 COX6B1 SNAPC3 SNW1 MRPL54 USP5 ANKRD49 RCL1 MIDEAS RPS27A TADA3 EIF4E GGPS1 DYNLL1 TARS2 CLTC INCENP MCM5 ALG11 DDX51
CSTF1 PRELID3B NSA2 CAB39 MRPL16 DDB1 ACTR6 WARS2 HYOU1 NOL10 GTPBP8 NR2C2AP SNU13 FDXR RPA1 NOL9 COPS3 ASPM COG1 DRAP1 TINF2 EXOSC5 ZNF680 WWTR1 NOB1
SNRPA POLE3 TIPIN CUL3 MRPL24 CCT8 ZRSR2 CARM1 PFDN4 MYC RPL13A POLR3E SAR1A ZNF236 ANAPC11 RPL7A SEC61A1 UPF2 POLRMT CCNE1 PPP1R12A SF3B1 PDCL3 NOC3L FAU
UBE2I PDCD11 SPPL3 KMT5B DDX21 MRPL12 EMC7 TMED2 DNAJC17 NPLOC4 DYNLRB1 PUSL1 SRP19 PNO1 HIGD2A MRPL36 RUVBL2 YY1 NDUFAF5 NOP2 DARS2 MED21 RNF20 NHP2 NIFK
LAGE3 ALG12 PPIH POLR2I COX15 RAN MRPL20 PCBP2 TAF1B XPO5 HAUS1 NHLRC2 ZNF808 UBA52 GEMIN8 PQBP1 CIP2A CRKL GPATCH4 COQ3 PRPF31 DPM2 ACAT2 TNPO1 NGRN
EFL1 TAF5 UPF1 TRMT61A MEAF6 WRAP53 SLC25A5 PPA2 SYVN1 POLR3C ABT1 CIAO3 TWNK PELP1 RNASEK CCDC74A RAD17 ILF2 DTYMK GNB1L ATP6AP2 SCO1 ERH PTPN23 NOTCH2NLA
LTO1 DCTN6 MRPS26 ARL15 KCMF1 G6PD KLF16 SSRP1 PRPF8 MRPL4 GFER CYC1 GRIK3 NVL NUDCD3 SUPV3L1 PRKRA RHOA RAD9A EIF5B MDC1 BNIP1 RBBP5 RAB6C H3C13
GEMIN7 WEE1 RNF4 IPO11 ELAVL1 MALSU1 NAA10 TAF2 SLC25A3 ODR4 SPC25 RPL6 ANLN FTSJ3 C1QBP NDUFA3 BSG NCAPG2 PPP2CA DSCC1 INTS11 TOP3A HENMT1 UFSP2 SNRNP35
BRCA1 COG3 LIG3 SDE2 MSMO1 RPS14 NBPF10 NUP160 PCBP1 TRMT10C MEPCE QRSL1 POP1 RBM14 MPDU1 RPL39 TFAM CINP PRC1 RPL7 PAX6 ZFX NELFE NOL8 H2AX
TIMM10 ATP5F1A DHX38 TRA2B LAMTOR3 SNRPF FERMT2 TNPO3 PABPN1 DENR KRR1 BRF2 ARCN1 RPL26 TSLIG1 PHF5A MRPL47 SNRPC RPS19 TBCC ENO1 IMP3 DNM1L MVD MRPL21
STAG1 KTI12 ENY2 PSMD7 RRM1 DNLZ POLR2H ARL17A DDX55 RFC3 PHB1 SEC13 WDR46 SEC62 MRM3 TTI1 TMEM40 VPS53 GTF2H5 CENPF POLR2G FOXM1 MTCH2 RIOK2 DCPS
EIF2B1 ORC3 RPA3 BCL2L2-PABPN1 MTO1 BCCIP MRPL38 DDX3X RPL36 LEMD2 PSMB6 PA2G4 NDUFA11 GOSR2 RRP1 ZNF226 NDUFA8 PPIE KATNB1 ELMO2 CYFIP1 ATR RBMX2 EAPP ARPC3
SUPT6H CDRT15L2 POLR2C MRPS25 NUP153 POLR1C SCNN1D RMP64 ZNF559 U2AF2 DUSP12 SNF8 CFDP1 SPRING1 CCT5 CBLL1 PTPN11 PAK1IP1 LINC02901 CUL2 CDC6 HK2 EMC4 PPRC1 YAE1
TARDBP SHQ1 UBL5 MOGS UTP20 ZMAT2 TRAIP MPHOSPH6 MRPL44 CFAP20 EXOSC7 ATP5MG RPS7 ACTR3 SRP14 TPRKB RPP14 POLR1G KAT14 ANAPC10 GABPA UTP14A HAUS4 MRPS18C PYROXD1
PRPF3 VPS52 MZF1 KANSL3 KIF22 CAD XRCC6 RPF1 OSGEP GNL3L HLF EIF4G1 VEZT EIF5 GAR1 PCYT1A POLA1 IARS2 TEAD1 PUF60 PIGY MATR3 NSMCE3 GPS2 SINHCAF
PDRG1 KLHDC7A DDX28 NELFCD SPCS1 ATP6V1C1 DPAGT1 SEC61B TUBGCP3 SIGLEC15 TRUB2 NEDD1 SYMPK PGP PSMD13 URB1 EXOSC6 COA5 UTP3 ESPL1 KIF2A ZNF732 ZRANB1 BPTF LINC02693
MMS19 H2AB1 ATPAF2 SH3BGRL3 TBL3 RCC1L RPS29 RPL24 PLRG1 SURF1 EIF1AX RMP24 MRPL41 SAP18 GAGE2A ELP6 CNOT2 FEN1 RPL37A RPS4X ADAT3 SRRM2 SRCAP INTS2 CNN3
DPH6 DDX17 LEO1 SH3BGRL2 DDX47 PRRC2A ERCC6L FSAF1 RIF1 SEH1L PSMB5 HNRNPC RANBP3 PGGT1B NT5C2 MNAT1 NSMCE1 ILK TYRO3 TRNAU1AP EIF2S2 NDUFS7 MAT2A RHEB PDAP1
THOC5 SKIC8 RBM19 MED11 ELP5 PRAMEF4 ZNF98 H2AC12 CENPW MRPL3 ETF1 DMRTA1 DOHH NGDN ATP5PB COQ4 RPS16 MRPL57 CENPC POLD1 BDP1 TBCD MRPS16 TGM7 TRAPPC3
SPOUT1 MIS18A MRPL18 CXADR DUT MIGA2 PPP1R2 GPN1 BAP1 FANCM MBTPS1 SEC16A POLR2K RPL15 PSMD3 SKP1 ATAD5 PINX1 PPP1CB WDR62 AKT1 HEATR3 ISCA1 LARP1 SCO2
RASA2 PTCD1 LSM3 RFWD3 EFCAB12 ZNF93 KNL1 AGAP5 INTS10 U2AF1 ATXN10 RPL23A LENG8 SRRT TIE1 ILF3 POLR1F SEC61G MCPH1 HUS1 TMEM234 RBM39 STX18 SF3B5 MRPL39
FAM174B NDUFB2 SDHC TRIM37 MPRIP STARD7 ISG20L2 EIF4A1 CYTH3 ALAD MRPS35 RPAP3 SF3B3 COG5 BBLN SLFNL1 PET100 LENG1 ALYREF WDR12 SPTLC1 PRPF4 RPTOR METTL3 VPS72
PKD1 RPL12 PET117 TOMM70 RPL13 MRPS6 SRSF7 SPATA6 SRPRA FARS2 MTRNR2L3 SDAD1 TBCE SBNO1 MRPS28 PI4KA CEP192 PYGO2 ERCC3 TUBB4B RPS12 CDKN1A RPL37 COPZ1 ISY1
TRMT1 UFM1 PSMD4 SMARCA5 TUBGCP5 NCAPD3 ZNF506 PFDN1 SBDS POLR2B WDR83 JTB RSBN1 NME6 NOM1 CDCA5 ACTR2 GINS4 METTL17 PHIP SLC2A1 TIMM50 RPUSD3 TXK RPP30
VPS51 PTCD3 NHLH2 VCL YTHDC1 FASTKD4 H2BC14 NUP133 UROS EMC6 SNX17 CNEP1R1 RNF149 SRF MRPL52 NDUFAF2 MRPS23 DRD5 INTS7 HELLS CDC37 DLGAP5 REEP5 FDX2 SLC35A1
ZNF138 POMP CKAP2 INTS15 CCAR1 MRPL2 CCNL1 NMT1 VSNL1 MTBP ZC3H18 VMA12 SLC25A1 BTAF1 PHAX SAP130 CDK2 OR1D5 RPRD1B DPY30 RGP1 ZBTB35 NRBP1 DCTN2 GRHL1
ZNF257 NDUFAF7 RAB1A GNL3 TMED10 TXNL4B NPAT SRSF11 HYPK SGF29 PRPF18 CFAP77 SNRPD2 COX17 KDSR CTAGE9 TERF2IP RPAP1 RBM8A HSPA5 PTTG1 BRD4 NDUFS5 PCOLCE2 GFM2
AKIRIN2 PRDM6 THAP11 PMPCB MACIR TTI2 PWP2 PPP5C PDS5B TRAPPC8 AUP1 MED29 SYT1 TBCA RNF113A RANBP1 PSMC4 ABCG4 UTP15 UFC1 ELP1 SAPCD1 RNF25 EFR3A NUBPL
COX11 LSM5 HGD VMA22 WDR82 MPI EHD4 NGF TTC7B MVK FAM90A1 TIMM13 TLE1 TSLIG3B NCAPH2 GLO1 SPATA31A6 RPS26 IK FBXL7 WDR7 TIPARP SC5D ZNF845 PRAMEF11
BYSL PSME3 TANGO6 NEURL1B EXOC7 ELP4 CDC26 SKA1 TUBA1C E2F3 ARID1A ANAPC1 WFDC10A ZW10 MUS81 MIOS LRRC37A ARF4 MSL1 NEU3 GRWD1 EXOSC2 VIRMA RRAGA RRP36
CRYBA1 EVI5 NUP43 ALG3 PAF1 AGAP6 PTAFR CTDSPL2 GAL3ST4 DDX18 FOXO3 NDUFAF6 ARMC1 MRTO4 TAF7 TUFM FLYWCH2 ZBTB17 MMP24 NUTM2D RPL5 NDUFA10 SLC35B1 CNOT7 RNF144A
SRFBP1 GATB HCLS1 PRKRIP1 SLU7 ZC3H3 PREB EED NUP58 CPSF4 DOLK COG8 ZCCHC9 BCL2L1 LRRC37A3 OSER1 MRPL40 MT1A KPNA4 NUP62 NUDT21 PRKAR1A RP5-862P8.2 C1D ARID5B
THG1L HMGXB3 DYNC1I2 NUP85 CLPP CMTR1 EXOC3 AC114947.1 GMEB2 GTF2E2 ERCC4 LYRM4 EPRS1 NAF1 ACLY CPSF6 EXOC1 GTF2E1 CKS1B EPS15 GTF3A SUPT5H KLF17 WDR25 KNTC1
NEDD8 ZNF90 SNIP1 MFAP1 BMS1 ZC3H8 HNRNPL MRPS11 KCNJ16 SELENOV PRAMEF13 NDUFAF8 KIFBP CETN2 CAND1 COX6C SYNGR2 GPATCH3 PEX12 MTPAP CSE1L CLASRP PPP1R10 SNRNP48 LIN9
ZWINT XRCC1 CENPN KLHL23 ZNF148 TADA2A MRPL28 RTCB POC1B MATN1 PLEKHA3 URI1 ATP5PD RPL19 PPP4R2 SORL1 COPB2 METTL1 CSNK1A1 GLE1 SNAPC1 RPL4 MED17 E4F1 SLC7A6OS
ARID4B SURF4 CNOT9 URM1 TRNT1 FAAH TOP2B POLR1D CNPY2 AC005324.8-001 FOSL1 TRMT6 FCRL3 YBEY COG6 SNUPN CHCHD4 FECH WTAP FLVCR1 C15orf62 NDUFS3 OGFOD1 DNTTIP2 POLR3F
PLXNB2 SNRPA1 SHH ZNF223 NSF CHD2 PNN VPS54 CDK1 DR1 PRR21 MFN2 GGT1 RBM33 TUBA3E NDUFB4 WDR59 NAA38 ELOF1 CCNT1 GPRIN2 CHD4 ISCU CASC3 RPN1
IL36R RPL34 THOC2 ZNF714 HMGN2 ZNF620 CDT1 SSU72 DBF4 IL23R NUCB1 USE1 GPSM2 DIDO1 DDX10 S100A12 RBP5 RCOR1 CCR10 POC1B-GALNT4 SLC31A1 SACM1L LAMB3 SNRPB VOPP1
FAM185A NAA50 NPEPPS PABIR1 TMEM50A CABIN1 PRAMEF18 ELP2 ORC5 MLST8 ZNF367 RPTN JUN TAB2 PLEKHJ1 FKBP11 CCNC PUM1 ANKLE2 UBXN4 USP37 BANP PDP2 COPS5 GTF3C6
TMEM240 FADD NOTUM LIPT1 JAM3 CNTD1 PARK7 SLC25A46 MRPL15 IGSF21 TUBB4A ZSCAN29 CSNK2A1 FIP1L1 NDUFV2 AQP10 PPDPF NPHP4 ACSL3 C16orf78 BIRC5 ZNF319 RIC1 RPS6KA6 EME1
MRPS21 SAMD4B RPL18A DHX37 GTF2A1 TPH1 EFNA3 NELFA QRICH2 GRHL2 UBE2N PRRC1 ACO2 CARS1 GRHPR USP36 INTS12 BTF3L4 NDUFB1 SRP72 GPR6 PHF7 AKR1B1 TTC28 PHF23
CDK5RAP3 TAOK1 JPH4 PAM16 PARP14 TNFSF9 JHY TGFBR2 NUP188 CDC42BPB ARL14 LACC1 EIF3I HSPA14 OR5A1 ATP1A1 DAD1 ACTN2 M1AP NUFIP1 DSN1 TFB2M ADGRF5 JAG2 EP400
PHF3 RPS2 ANAPC7 TBC1D4 INTS9 COX14 CFLAR CTR9 LHX5 RDX LRPPRC RPLP1 NDUFS1 CCDC166 CDK8 EARS2 GJA9 PPIL4 SAGE1 BNIPL MED7 PRKD3 NEMF COQ7 MRPS34
MRM2 MAPK1 MAD2L1BP KAT5 RPL31 C1orf50 TEKT2 WWP1 PPM1J UBE2S KIF20A APEX1 PSTK GTF3C2 TGFBR1 MRPS5 SYT14 UBE2H SERPINB1 PISD

Cells: GSC-0131 (Glioblastoma Cell Line)
Setup: Timecourse, 23 Days
Phenotype: cell proliferation
